Organism: Homo sapiens
Source: Harmonizome dataset CMAP Signatures of Differentially Expressed Genes for Small Molecules
Set type: small molecule perturbation
Association: gene-small molecule associations by differential expression of gene following small molecule perturbation
Measurement: gene expression by microarray

Increased expression (99):
ABCB9 AKAP8L ALDH7A1 ANGPTL2 ANKRD6 AP4E1 ARHGEF17 ARVCF ATAT1 ATP2A3 BEX1 BNC2 BTRC CADM4 CAMK2G CASP1 CBFA2T2 CCDC102B CCRL2 CD6 CHRNE COL10A1 COPZ2 CRYBG3 CYBB
CYP3A4 DENND5B DRC9 DRD2 DVL3 EDA ELOVL2 ENTPD1 EPHB2 EVA1B FBXO21 GNG3 GPR85 GPRIN2 GRM1 H1-6 HAP1 HIRA HIVEP2 HOXA4 IL36RN JMJD4 KCNK5 KIDINS220 KRT15
LDHB LGALS9 LIG3 LIMS2 LLPH LTC4S LYZ MAGEA3 MAPK8IP3 MEG3 MERTK MIA2 MTAP MTCL2 MUC5B MX1 NOS1AP NPTX1 NRG2 PCDHB11 PI4K2A PITX1 PRDX2 RERE RHEB
RNASE1 RUFY3 RUNX2 SDHB SFXN3 SRGN SRRT SSX3 ST6GAL1 ST8SIA3 STIM1 TAB1 TESPA1 TTC38 VPS13D VPS37A VPS9D1 XPNPEP1 ZFP36L1 ZMIZ2 ZNF222 ZNF230 ZNF639 ZNF862

Decreased expression (99):
ABHD17B, ADCY7, AMPD2, APLP1, APOD, ARHGAP5, BCAS1, BCL11B, BICRA, BMP4, BTF3P11, CAPG, CBLIF, CCDC198, CCDC25, CDC42EP1, CFAP69, CGA, CHAC1, CHML, CIAO3, CNGB3, CNR2, CWF19L1, DUSP13B,
DYRK3, EFNA3, EML4, ENTPD7, ERCC4, ETAA1, FAM131A, FLJ11710, FLJ21369, FMOD, FOSL1, FRS2, GABRA2, H1-2, H2AC16, H2BC4, HLA-J, HOXD11, IL17RA, INO80D, KLHL21, KLK5, KPNA5, LAX1, LIG4,
LRP2, MAB21L4, MBTPS2, MFAP2, MITF, MRM1, MTSS2, MUC3B, NOCT, NUP62CL, NUS1P3, OR2F1, PIGN, PLTP, PRR4, PTPN14, R3HCC1L, RAB3IL1, RAPSN, RASAL1, RCAN3, RGS20, RIN1, RSPH14, SCYL2,
SEC61A2, SETD1A, SLC3A1, SPACA9, SPRYD7, SRD5A3, ST3GAL5, STAB2, SUZ12P1, SYNC, TFDP3, TMEM209, TRAIP, TUT1, UNC93B1, WNT10B, XRCC3, ZBTB6, ZIC3, ZNF34, ZNF442, ZNF480, ZNF586, ZNF767P

Set: hemicholinium-3216
